Organism: Homo sapiens
Source: Harmonizome dataset NIBR DRUG-seq U2OS MoA Box Gene Expression Profiles
Set type: drug perturbation
Association: gene-drug perturbation associations by differential expression of gene following drug perturbation
Measurement: gene expression by RNA-seq

Increased expression (1):
MYL6

Decreased expression (40):
MZT2B, SNRPB, SDC4, COX8A, GUK1, GAPDH, ANAPC11, CCNI, MZT2A, C19orf33, RPS19BP1, TXNRD2, MYDGF, PNKD, TUBA3C, JPT1, EIF5AL1, CLPP, GALE, YDJC, NR2F6, AURKAIP1, HSD17B10, TSPO, GADD45GIP1,
TARS2, PHPT1, NDUFB10, RPS15, CNFN, NHP2, MRPL13, URM1, LY6E, MPG, CENPB, TUFM, EDF1, TAGLN2, RPL37A

Set: CB-87-GT98_0.01uM
Dose=0.01uM, Necrosulfonamide, Covalent Necroptosis Inhibitors;Reduces sulfur mustard intoxication targeting GSDMD, MLKL (Novartis, 1566236)
Link: https://pubchem.ncbi.nlm.nih.gov/compound/1566236
